# Yy1 (DataSet_11_185)

Organism: Mus musculus
Source: KnockTF
Method: differential expression after knockdown or knockout of a transcription factor or cofactor; direction is not given

Most changed genes, in the source's order (200):
Cst8, Lcn5, Muc15, Lypd8, Cst11, C4bp, Crisp1, Cst12, Gpx5, Lcn8, Adam7, Slc38a5, Ceacam10, Ido1, Defb15, Cuzd1, Defb35, Bcl2l15, Kcnk1, Eppin, Cryba4, Adam28, Actg2, Defb2, Cdh1,
Wfdc15b, Rnf128, Ubd, Cldn2, Ddit4l, Atp4a, Nnat, Epcam, Ptgds, Enpp1, Prom1, Calml3, Lcn2, Cldn8, Pdzk1, Dsp, Klrb1a, Mbnl3, Cldn7, Bex4, Egr2, Cdh16, Prom2, Ggt1, Depdc7,
Arg2, Folh1, Bex1, Tmed6, Defb1, Eci3, Mal, Elovl2, Cyp2e1, Asb11, Orm2, Tpd52l1, Pkhd1, Defb10, Slc1a1, D430019H16Rik, Gc, B4galnt2, Rnf186, Slc30a2, Cdc50b, Tfap2b, Greb1, Ly6h, Esrp1,
Gpx6, Zfp185, Slc7a9, 2810459M11Rik, Myo5b, Peg3, Irf6, Agr2, Krt18, Acta1, Nhsl1, Chdh, Mia, Pcbd1, Spint2, Ncan, Ramp3, Perp, Ces1f, Pax8, Hoxb6, St6gal1, Gstm7, Slc27a2, Igsf5,
Bex2, Ripk4, Gstm6, Aldh1a7, Defb11, Emid1, Ehf, Ros1, Mmp7, Adcy8, Hmgb3, Ocln, Stap1, Sh3gl2, Rgn, Cad, Lipg, Tmem51, Cldn3, Ddc, Cldn4, Rhcg, Tbc1d8, Slc26a3, Shisa2,
Aldoc, Muc5b, Slc44a4, Obp2a, Aass, Susd4, Pla2g5, Srd5a2, Prtn3, Defb13, Cd24a, Ndrg2, Slc7a10, Prm1, Adamdec1, Clybl, Wfdc12, Hgfac, St14, 2310030G06Rik, Fbp1, Cldn10, Elovl3, Prodh, Ppy,
Trib3, Ank3, Egfl6, Cfi, Isyna1, Folr1, Plac8, Foxi1, Sytl4, Cyp2f2, Krt23, Mboat1, Iyd, Vnn1, Ucp1, Gata3, Dct, Erbb3, Prss8, Apod, Krt8, Slc16a7, Acsbg1, Basp1, Plek2,
Agt, Dsg2, Prm2, Hebp2, Acsm3, Armcx1, Ap1m2, Serpinf2, Ca2, Mest, Mcoln3, Cyb561, Clu, Sel1l3, Igfbp1, Wwc1, Spint1, Aqp9, Pdzk1ip1, Cdcp1, Cxcl10, Gsta3, Cidea, Amot, Trp63
